Gene list: LJP006 HS578T 3H-NVP-TAE684-10
Species: Homo sapiens
Database: Enrichr library LINCS L1000 Chem Pert
Set type: genes differentially expressed after treatment with a drug or compound
Resource: https://clue.io/

Up-regulated or higher (42):
- ACLY (ATP citrate lyase)
- AOC1 (amine oxidase copper containing 1)
- BEX3 (brain expressed X-linked 3)
- BRD2 (bromodomain containing 2)
- CCNG2 (cyclin G2)
- CDKN1A (cyclin dependent kinase inhibitor 1A)
- COL3A1 (collagen type III alpha 1 chain)
- CRABP1 (cellular retinoic acid binding protein 1)
- DDIT4 (DNA damage inducible transcript 4)
- DEFB1 (defensin beta 1)
- DUSP4 (dual specificity phosphatase 4)
- FASN (fatty acid synthase)
- FCER1A (Fc epsilon receptor Ia)
- FHL1 (four and a half LIM domains 1)
- H2AC6 (H2A clustered histone 6)
- H2BC5 (H2B clustered histone 5)
- HERPUD1 (homocysteine inducible ER protein with ubiquitin like domain 1)
- IDO1 (indoleamine 2,3-dioxygenase 1)
- IGHM (immunoglobulin heavy constant mu)
- IGKV1-5 (immunoglobulin kappa variable 1-5)
- IGKV4-1 (immunoglobulin kappa variable 4-1)
- IL1R2 (interleukin 1 receptor type 2)
- IMPA2 (inositol monophosphatase 2)
- KDM3A (lysine demethylase 3A)
- KLHL21 (kelch like family member 21)
- NFIL3 (nuclear factor, interleukin 3 regulated)
- PENK (proenkephalin)
- PROM1 (prominin 1)
- REPIN1 (replication initiator 1)
- RGS5 (regulator of G protein signaling 5)
- SCGB1D2 (secretoglobin family 1D member 2)
- SCGB2A2 (secretoglobin family 2A member 2)
- SESN1 (sestrin 1)
- SIDT2 (SID1 transmembrane family member 2)
- SLC39A6 (solute carrier family 39 member 6)
- SOX4 (SRY-box transcription factor 4)
- SPARCL1 (SPARC like 1)
- SPINK2 (serine peptidase inhibitor Kazal type 2)
- TENT5A (terminal nucleotidyltransferase 5A)
- TNFAIP6 (TNF alpha induced protein 6)
- TNS1 (tensin 1)
- TSC22D3 (TSC22 domain family member 3)

Down-regulated or lower (71):
- ABCC3 (ATP binding cassette subfamily C member 3)
- ACTN1 (actinin alpha 1)
- ADORA2B (adenosine A2b receptor)
- AMIGO2 (adhesion molecule with Ig like domain 2)
- AMOTL2 (angiomotin like 2)
- ARL4C (ARF like GTPase 4C)
- BTG3 (BTG anti-proliferation factor 3)
- CASP8 (caspase 8)
- CCL2 (C-C motif chemokine ligand 2)
- CCN1 (cellular communication network factor 1)
- CCN2 (cellular communication network factor 2)
- CD69 (CD69 molecule)
- CDK5R1 (cyclin dependent kinase 5 regulatory subunit 1)
- CEMIP2 (cell migration inducing hyaluronidase 2)
- CHIC2 (cysteine rich hydrophobic domain 2)
- CLDN4 (claudin 4)
- COL11A1 (collagen type XI alpha 1 chain)
- CST1 (cystatin SN)
- DKK1 (dickkopf Wnt signaling pathway inhibitor 1)
- DLC1 (DLC1 Rho GTPase activating protein)
- DUSP14 (dual specificity phosphatase 14)
- DUSP5 (dual specificity phosphatase 5)
- DUSP6 (dual specificity phosphatase 6)
- DUT (deoxyuridine triphosphatase)
- EDN1 (endothelin 1)
- EEF1A2 (eukaryotic translation elongation factor 1 alpha 2)
- EGR3 (early growth response 3)
- EMP1 (epithelial membrane protein 1)
- EPHA2 (EPH receptor A2)
- EREG (epiregulin)
- F2RL1 (F2R like trypsin receptor 1)
- F3 (coagulation factor III, tissue factor)
- FGF13 (fibroblast growth factor 13)
- FOSL1 (FOS like 1, AP-1 transcription factor subunit)
- FST (follistatin)
- GADD45A (growth arrest and DNA damage inducible alpha)
- GADD45B (growth arrest and DNA damage inducible beta)
- GBP1 (guanylate binding protein 1)
- GRB7 (growth factor receptor bound protein 7)
- HBEGF (heparin binding EGF like growth factor)
- HMGA2 (high mobility group AT-hook 2)
- IER3 (immediate early response 3)
- JUN (Jun proto-oncogene, AP-1 transcription factor subunit)
- LAPTM4B (lysosomal protein transmembrane 4 beta)
- LEF1 (lymphoid enhancer binding factor 1)
- LIF (LIF interleukin 6 family cytokine)
- LMCD1 (LIM and cysteine rich domains 1)
- MAFF (MAF bZIP transcription factor F)
- MAP1B (microtubule associated protein 1B)
- MMD (monocyte to macrophage differentiation associated)
- MYC (MYC proto-oncogene, bHLH transcription factor)
- NELL2 (neural EGFL like 2)
- NRCAM (neuronal cell adhesion molecule)
- NTRK2 (neurotrophic receptor tyrosine kinase 2)
- PHLDA1 (pleckstrin homology like domain family A member 1)
- PLAT (plasminogen activator, tissue type)
- PRKCA (protein kinase C alpha)
- RRM2 (ribonucleotide reductase regulatory subunit M2)
- SAMD4A (sterile alpha motif domain containing 4A)
- SERPINE1 (serpin family E member 1)
- SPP1 (secreted phosphoprotein 1)
- SPRY2 (sprouty RTK signaling antagonist 2)
- STC1 (stanniocalcin 1)
- SULF1 (sulfatase 1)
- TBP (TATA-box binding protein)
- TFAP2C (transcription factor AP-2 gamma)
- THBS1 (thrombospondin 1)
- TM4SF1 (transmembrane 4 L six family member 1)
- TNC (tenascin C)
- WEE1 (WEE1 G2 checkpoint kinase)
- WNT5A (Wnt family member 5A)
